CPC005 A375 24H-n-ethylmaleimide-10.0
Homo sapiens, Enrichr library LINCS L1000 Chem Pert

Set type: genes differentially expressed after treatment with a drug or compound
Resource: https://clue.io/

Up-regulated or higher (35):
- CXCR4 (C-X-C motif chemokine receptor 4)
- MEAK7 (MTOR associated protein MEAK7)
- ZXDB (zinc finger X-linked duplicated B)
- EPHX2 (epoxide hydrolase 2)
- IMPG1 (interphotoreceptor matrix proteoglycan 1)
- DDX27 (DEAD-box helicase 27)
- YME1L1 (YME1 like 1 ATPase)
- IGHMBP2 (immunoglobulin mu DNA binding protein 2)
- UBR7 (ubiquitin protein ligase E3 component n-recognin 7)
- CRYGC (crystallin gamma C)
- CLDN11 (claudin 11)
- TFCP2 (transcription factor CP2)
- GGCX (gamma-glutamyl carboxylase)
- FSD1 (fibronectin type III and SPRY domain containing 1)
- TBC1D1 (TBC1 domain family member 1)
- ABCB6 (ATP binding cassette subfamily B member 6 (LAN blood group))
- WASHC3 (WASH complex subunit 3)
- PCBD1 (pterin-4 alpha-carbinolamine dehydratase 1)
- LOC440434
- CPA2 (carboxypeptidase A2)
- IKBKB (inhibitor of nuclear factor kappa B kinase subunit beta)
- AASS (aminoadipate-semialdehyde synthase)
- MPZL1 (myelin protein zero like 1)
- STK39 (serine/threonine kinase 39)
- FOXI1 (forkhead box I1)
- MLEC (malectin)
- ARHGAP28 (Rho GTPase activating protein 28)
- CRYGB (crystallin gamma B)
- CAST (calpastatin)
- KRT4 (keratin 4)
- ATP1B1 (ATPase Na+/K+ transporting subunit beta 1)
- CREB1 (cAMP responsive element binding protein 1)
- FLT1 (fms related receptor tyrosine kinase 1)
- APOOL (apolipoprotein O like)
- CERK (ceramide kinase)

Down-regulated or lower (31):
- GUCY1B1 (guanylate cyclase 1 soluble subunit beta 1)
- KNOP1 (lysine rich nucleolar protein 1)
- ARHGAP35 (Rho GTPase activating protein 35)
- CENPS (centromere protein S)
- PGRMC1 (progesterone receptor membrane component 1)
- APOE (apolipoprotein E)
- UBE2J1 (ubiquitin conjugating enzyme E2 J1)
- SATB1 (SATB homeobox 1)
- ARHGAP25 (Rho GTPase activating protein 25)
- C6orf62 (chromosome 6 open reading frame 62)
- CD47 (CD47 molecule)
- DLEC1 (DLEC1 cilia and flagella associated protein)
- APEH (acylaminoacyl-peptide hydrolase)
- CAPN1 (calpain 1)
- DPY19L2P2 (DPY19L2 pseudogene 2)
- IGFBP1 (insulin like growth factor binding protein 1)
- CDK1 (cyclin dependent kinase 1)
- ACAP1 (ArfGAP with coiled-coil, ankyrin repeat and PH domains 1)
- DOCK6 (dedicator of cytokinesis 6)
- CACNB1 (calcium voltage-gated channel auxiliary subunit beta 1)
- ATAD2 (ATPase family AAA domain containing 2)
- FUBP1 (far upstream element binding protein 1)
- ATG3 (autophagy related 3)
- CA5BP1 (carbonic anhydrase 5B pseudogene 1)
- ATXN7L1 (ataxin 7 like 1)
- CPNE6 (copine 6)
- ARID1A (AT-rich interaction domain 1A)
- CDKN2A (cyclin dependent kinase inhibitor 2A)
- ICAM1 (intercellular adhesion molecule 1)
- DIAPH1 (diaphanous related formin 1)
- AFF1 (ALF transcription elongation factor 1)
